FFAR4
Homo sapiens, Harmonizome dataset LINCS L1000 CMAP CRISPR Knockout Consensus Signatures

free fatty acid receptor 4. This gene encodes a G protein-coupled receptor (GPR) which belongs to the rhodopsin family of GPRs. The encoded protein functions as a receptor for free fatty acids, including omega-3, and participates in suppressing anti-inflammatory responses and insulin sensitizing. Multiple transcript variants encoding different isoforms have been found for this gene. [provided by RefSeq, Feb 2012] (NCBI Entrez Gene Database, 338557)

Link: https://ncbi.nlm.nih.gov/gene/338557
Set type: gene perturbation
Association: gene-gene associations by differential expression of gene A following perturbation of gene B
Measurement: gene expression by L1000 assay

Increased expression (250):
MAP7, DNAJA3, CRISP3, CLU, TFPI2, S100A8, GNG11, SLC39A8, CCL19, CEACAM6, AZGP1, ADIRF, S100P, TSPAN13, HMGCS1, KANK1, ANXA3, PRG2, RET, ARHGAP29, FABP4, BCAT2, FLRT3, SCGB2A2, TSPAN12,
RGS5, PPP1R3C, CLC, ITPRID2, PLEKHM1, ELANE, CTSD, S100A12, NUDT9, ADGRG6, SGK1, AQP3, BASP1, KAZN, COL4A3, ERG, FHL1, TM4SF1, HSPA1A, MYB, MSLN, TIMP1, DHCR24, CXCL12, CRYAB,
ALDH8A1, DEFA4, CACNA2D2, SUPV3L1, PXDC1, LRP2, ALCAM, CEACAM5, MPO, MS4A3, SCGB1D2, LSM5, PON3, PTK2B, MT1M, C7, SLC17A3, GADD45A, CXCL14, TARP, GNAS, CD36, LDOC1, PON2, RFTN1,
LIPG, CPB1, CXCL9, GAREM1, POMZP3, PLAAT3, SOX11, RAPGEF5, CDV3, IARS2, SPINK2, NNMT, TPD52L1, HSPB1, SCGB2A1, PLK2, FCN3, GPX3, HTRA1, BAZ2B, XIC, REEP1, LIMCH1, PERP, MGAM,
NVL, IPO13, AMOTL2, CDKN1A, CYFIP2, SFTPD, IRAK1, EDN1, MGLL, SSBP2, MALL, IGLL1, MT1E, CAMP, SLC38A1, RETREG1, RAB8A, HBD, ITGA8, ENG, CEACAM8, PAPSS2, HBB, SLC3A1, TCF7L1,
CGA, AOX1, IRX5, FN1, GALNT14, TOR1A, ATP2A3, CD40, KCNE4, ZBTB20, GPRC5A, KIF5B, QDPR, CA2, DDX3X, FRZB, RND3, TIMM17B, CYTL1, SMAD7, NOTCH1, CTBP2, ABLIM1, CD320, ETS2,
H2BC5, DKK3, TBC1D4, HECA, IL18, OSBPL10, GGT1, VPREB1, CDR2L, CCND3, LAMP1, ESR1, PROM1, RRAGD, TACC2, ZDHHC11, STEAP4, SORBS3, ADCY9, SQLE, CELSR1, AUTS2, SDC1, NAV2, LXN,
PHACTR2, COBLL1, FOLR1, RASGRP2, GSTP1, HMOX1, NR2F6, IER5, NEBL, EXT1, CRHBP, ADGRF5, DYNLL1, RABEP2, GGTLC1, MAP9, LAMC1, CLIC5, ZYX, COLEC11, MMP9, MBOAT2, PEG10, NDNF, GALC,
PCDH9, INSM1, RRAD, CD79B, ALDH2, GAB2, CLDN3, MTCL1, FABP5, ARG1, AGTR1, ATP13A1, CBFA2T3, CYP27B1, EHF, RPS27L, EHD3, CYP4B1, PAX5, CRP, DOCK9, DHCR7, SLC12A2, AQP1, PTPRN2,
NFIB, QPCT, ADH1B, POU2AF1, MN1, MT1H, JMJD6, IFNAR1, GUCY1A1, PLCB4, PDHX, MB, TUBA4A, PLXNB2, KIF16B, MGRN1, HMGN3, GALNT7, EPHA2, PPRC1, RAB13, CYP2B6, FGF13, NPY1R, NR2F2

Decreased expression (250):
SERPINF1, RPS4Y1, RAMP1, ENO2, MKNK1, GBP2, CSRP3, ALDH1A2, F13A1, EGR2, PTN, COL15A1, CAMK2N1, KDM5D, FBLN1, ACTA2, KRT17, ACTG2, CD99, TREM1, MYBPC1, PLCB1, EIF1AY, IL10RA, PLAU,
CXCL8, CCL4, SELENOF, MXRA5, SELENOP, GRAMD2B, MOXD1, MAP2K6, CTSH, TMEM168, ATXN1, ANO1, HNMT, MMP11, PLAT, CHP1, DKK1, NDP, MDFIC, CD14, S100A2, COL5A1, VSNL1, CTSK, LIF,
GFPT2, IL2RB, A2M, POSTN, CTNNB1, IGFBP5, PDLIM4, LAIR2, EGR3, CHN1, BAG2, SDC2, HERPUD1, CYTH1, ZNF395, GRB7, COLEC12, SNCAIP, PFN2, GABRP, LRRN3, COL3A1, CD248, OLFML3, NDN,
CDCA4, WNT5A, DIO2, CDC42SE1, EMP1, ZNF266, KRT19, STAP2, IKBKE, EYA2, EVI2A, GPC3, COG5, ARHGAP26, UBE2E3, ARPP19, PEG3, BCL10, CLEC2B, SPINK1, UQCRC2, WDR7, NELL2, TWIST1, RAB25,
MPP1, GALNT12, USP18, STEAP1, CD2, MX2, RBBP4, NCAM1, ITGAM, MXRA8, DUSP2, AMPH, LPAR6, SERPINA3, PEX2, CD83, AK4, ACACA, DHRS3, ADO, PAMR1, CD209, TNFRSF1B, ADAMTS5, PLAUR,
COL1A2, RGCC, KRT15, PDZRN3, FCGBP, LAMB3, RNASET2, TUBB2A, RGS10, ITM2A, TNC, ECI2, OLFML2B, THY1, TMEM14A, DDX3Y, SLA, OAS1, APOBEC3G, SERPINH1, CPQ, SRPX2, SLC16A1, CLDND1, MXI1,
SERPINB9, TNFAIP8, DIRAS3, DAZAP2, EXTL2, ISLR, PSMD10, PENK, CX3CR1, IL17RB, SRC, BSG, PTK7, ISG15, KCNJ2, HOMER1, AK2, FCMR, CHKB, GLUL, PTPN22, GPM6B, MMP7, MS4A6A, SSR3,
LCP2, COL6A3, SSR1, AP1S2, DCTN4, PRPS2, SPON2, IFIT1, OAS2, ABCG2, GNLY, DEFB1, S100A7, BACH1, VSIG4, PRF1, PGAM1, CCL18, TBX3, RGS2, CD48, CHAC1, HOXA11, PRKCB, MAN2A1,
EVL, HLA-DPA1, PLTP, PRKCA, SERPINA1, PSMB3, RTP4, ACP6, KCTD20, PCOLCE, MLX, STC1, SETMAR, PIK3R1, DHRS9, CHIC2, ATP2B4, PDP1, ARPC5, SKP1, HS2ST1, TAGLN2, PTPN4, SORD, AKR7A2,
HLA-DRB1, JAKMIP2, SKAP1, CRYBG3, ZNF443, ATP6V1D, PCGF2, CNN1, STAT5B, TXLNA, CASP2, VPS45, PRAME, SMAD5, AP3B1, SMCHD1, PDE3B, GYPC, ALDH1A3, EMC2, MMP12, CPD, RNF14, HOXA5, STAT5A
